Organism: Homo sapiens
Source: Enrichr library LINCS L1000 Chem Pert Consensus Sigs
Set type: genes differentially expressed after treatment with a drug or compound
Resource: https://maayanlab.cloud/sigcom-lincs/#/Download

Up-regulated or higher (246):
ABCC1, ABCC5, ACKR3, ACP2, ACP5, ADAMDEC1, ADH1C, ADORA2B, AK4, AKR1C3, ALDH18A1, ALDH6A1, ALG6, ALOX5, ANG, ANP32B, AP1S2, APOL1, AQP4, AQP9, ARNT2, ARPP19, ATP10B, ATP1A1, B4GAT1,
BAALC, BACE2, BCHE, BHLHE41, BLNK, BNIP3, CACNA2D2, CADPS2, CAMKK2, CARMIL1, CCL4, CD163, CD40, CD44, CD52, CD53, CDC25B, CDCA4, CDH17, CEACAM5, CEACAM7, CFI, CHEK2, CHI3L1, CHI3L2,
CHL1, CIAO3, CLCA1, CLCN3, CNR1, COL1A2, COL7A1, COMT, CP, CRK, CTSS, CXCL1, CXCL2, CXCL3, CXCL5, CXCL6, CXCL8, CYFIP1, DACH1, DDIT4, DDX3Y, DEFA5, DEFA6, DNAJA3, DNAJC12,
DUOX2, DUT, EFNB2, EIF1AY, EPHB2, ERAP1, ERAP2, ERGIC3, FABP1, FAM171A1, FCGR3B, FKBP10, FKBP11, FPR1, FXYD3, GALNT7, GANAB, GATM, GBP1, GDI2, GFAP, GGH, GIMAP6, GINS1, GLUL,
GNAS, GNE, GOLPH3L, GPA33, GPC4, GPI, GPM6A, GPRC5B, GRIA2, GUCY1A1, HACD1, HAT1, HDHD5, HK2, HLA-DRA, HLTF, HMGB1, HMGB2, HMGCS2, HPCAL1, HSPA2, HSPA8, IARS2, ID1, IFI16,
IFITM1, IFITM3, IFRD2, IL13RA2, JCHAIN, KCNJ2, KDM3A, KDM5D, KIF20A, KRCC1, KYNU, LAMP3, LAPTM5, LMBRD1, LOX, LUM, LY75, MAGI2, MCTP1, MDK, MECOM, MEF2C, MLF1, MMP1, MMP10,
MMP12, MRPS2, MT1F, MT1M, MTHFD1, MUC4, MXI1, MYO5C, NAMPT, NAV2, NEBL, NPL, NRCAM, NRN1, NTRK2, NUCKS1, OAS2, ODC1, OLFM1, P4HA1, PAICS, PAN2, PCCA, PCDH9, PCGF2,
PCNA, PCSK1, PCYOX1L, PDZD2, PFKFB3, PFKM, PHGDH, PI3, PIP5K1B, PLA2G4A, PNOC, POLR2I, POSTN, POU2AF1, PPP1R13B, PRKACB, PRMT1, PRUNE2, PSMB9, PTPRD, PURA, PUS7, RAB13, RAB14, RARRES1,
RGS1, RHOBTB3, RNASE1, RPN2, RPS6KA5, RUBCNL, S100A2, S100A8, SCD, SCG5, SHQ1, SLC26A3, SLC2A1, SLC2A5, SLC7A1, SLCO1B3, SLCO2B1, SMAD1, SORD, SOX11, SOX9, SPCS1, SPP1, SRGN, SSBP2,
STK10, TCIM, TDO2, TKT, TMEM158, TMEM45A, TNFRSF17, TNIK, TPD52, TRAF5, TSPAN7, TSPAN8, TXNIP, UBE2C, UBR7, UGT2B17, UNC13B, USP7, YME1L1, ZBTB38, ZNF395

Down-regulated or lower (246):
FBLN2, CRIP1, GPC3, FLRT3, TGFBR3, ALB, C1GALT1, VTCN1, PHLDA2, SOAT1, COL15A1, PRNP, SCGB2A1, LGALS2, THBS1, CRISP3, CGA, DLC1, KLF6, BMP4, NPIPA1, ST6GALNAC5, KRT18, PTGS2, CTSH,
FGF13, CXCL12, CRCT1, TANK, AREG, CRISPLD2, MXRA7, DLK1, DHRS2, QPRT, CTSV, IRS1, NOTCH2NLA, EDN3, EPCAM, NKG7, SPINT1, TESC, SERPINF1, SPAG1, TMSB15A, RAB25, S100A7, AGT, HOMER2,
FGL2, SERPINB1, KRT8, FBLN1, S100P, TAX1BP1, CEBPA, CTSD, RHOF, GULP1, ITSN2, DEPTOR, IPO13, PEG3, PERP, PTGER3, CAMK2N1, PIM1, KLK10, PLK2, FHOD3, PHIP, CDKN1A, IGF1, CLIC3,
CXCL14, SLC34A2, GAS7, NRP1, FST, ATG3, CDH1, RBP4, DDIT3, RGS16, B3GNT2, ALDH1A3, ICAM1, CLTB, UBB, LDOC1, RFX5, TMPRSS3, SLC16A6, SOD3, ID4, EIF2S3, SLURP1, KLK11, CD55,
FILIP1L, S100A11, CST4, RHOD, HSPB8, PRKX, TGFBR2, SLC47A1, RCAN2, CCNG2, PYCARD, COL14A1, APOA2, GNLY, ZBED2, ACSL1, SVEP1, CTSW, KRT23, SERPINA5, HOXC6, SERPINE2, PLEKHM1, IGSF1, F2R,
DEGS1, CDSN, PPARG, MXRA8, PDGFRL, PEG10, KRT7, AFP, ADCY9, OXA1L, LGALS3BP, C7, FBXL12, JPT1, FZD2, SFRP1, CST7, TOX3, CD3D, SC5D, KDM6A, STUB1, SPON2, ZDHHC11, CD9,
LAMA2, E2F2, PCOLCE2, SEMA3B, HLA-DQA1, PHACTR2, PHLDA1, GAB2, SMC1A, KLK7, SKAP2, GOLGA8H, KLK5, PRKAR2B, EREG, SFRP4, GPX3, RCAN1, NR3C1, DDA1, NQO2, NT5C2, IVL, SLC5A6, KRT1,
TM7SF2, OLFML1, S100A12, LDLR, RBM47, TTC39A, MFAP4, DNM1L, CRABP1, DKK1, CITED2, SERPINB2, APOH, PALLD, LGR4, CILP, BBOX1, FXYD2, PPL, CST1, GAS6, CAPN2, PLAAT3, ACAT2, ZNF586,
PCSK1N, THBS2, PPP1R15A, RGS5, NEU1, FBN2, TACC1, TIPARP, OLFML3, HOXB2, MICB, MFAP5, IGFBP5, APOD, REC8, PRKCQ, SGCE, ATP6V1D, PTPRE, GPX4, DPYSL2, TACSTD2, TACC2, STAR, CFD,
CHRDL1, SCGB1D2, DSG1, PDLIM2, CHRNA3, GAL, TPPP3, MAPK13, SQSTM1, RAB11FIP1, KLK6, ADIPOQ, SLIT2, DPP4, COL9A3, CDA, COBL, DSP, OSR2, NFKB2, VAMP1

Gene set: Luteolin
